# Norethindrone-75 mg/kg in Corn Oil-Rat-Liver-3d

Organism: Rattus norvegicus
Source: Enrichr library DrugMatrix
Set type: genes differentially expressed in rat or human cells and tissues after a compound
Resource: https://ntp.niehs.nih.gov/drugmatrix/

Up-regulated or higher (291):
Abhd14b, Acads, Acsl1, Acsl4, Acsm2, Acy1, Adgre5, Adtrp, Auh, Agt, Ahcy, Akr1a1, Akr1c14, Akr1d1, Akr7a3, Aldh6a1, Aox1, Apoa1, Apoc1, Arl6ip5, Arl8b, Armc10, Arrdc2, As3mt, Asgr2,
Atp5f1c, Atp5f1d, Atp5mc2, Atp5pb, Atp5po, Atp6ap2, Bckdhb, Bdh2, Bpnt1, Bri3, Bsg, Btf3, Bzw1, C10h5orf15, C17h6orf62-ps1, C1qbp, C5l1, Camk1, Canx, Cd36, Cd63, Cdc42, Cdc50b, Cdo1, Cebpa,
Cfap20, Chpt1, Cidea, Cisd1, Cited4, Cldn3, Clpx, Clu, Cnn3, Cpq, Cpt1a, Cpt2, Crot, Cstb, Cth, Cycs, Cyp1a2, Cyp2c6, Cyp3a23-3a1, Cyp3a9, Cyp7a1, Dars1, Decr1, Dgat2, Dio1,
Dmgdh, Dnaja2, Dpyd, Dstn, Dynll2, Ebpl, Echs1, Eci3, Eef1b2, Eef2, Ei24, Eif2s1, Eif2s2, Eif4a1, Eif5, Emc3, Enc1, Ephx1, Ephx2, Etf1, Fabp2, Fahd2a, Fam120a, Fem1b, Fkbp11,
Fmo3, Fmo5, Fth1, G3bp2, Gabarap, Gars1, Gc, Gdi2, Ghr, Gk, Glyatl2, Grpel1, Gstm1, Gstt3, Hadh, Hadhb, Hao2, Herpud1, Hibadh, Hmga2, Hmgb1, Hnrnpa1, Hnrnpk, Hprt1, Hsd17b2,
Hspe1, Ibsp, Inmt, Insig2, Isyna1, Itpa, Jagn1, Klf9, Kynu, Lamp2, Lcat, Ldlr, Lifr, Lmbrd1, Lmcd1, Ltap1, Lyve1, Man1a1, Marchf6, Mfsd2a, Mgmt, Mgst1, Mphosph8, Mrfap1, Mrpl11,
Mrpl16, Mrpl43, Mrpl9, Mrps12, Mrps30, Mrps35, Mrps7, Mst1, Naxd, Ncln, Ndufa3, Ndufa5, Ndufaf8, Ndufb5, Nifk, Nit2, Nme2, Nob1, Nop53, Nop9, Npm1, Nsun2, Nudt4, Orm1, Osbpl9,
Otc, P4hb, Pcbp1, Pck1, Pdk2, Perp, Pex11a, Pfkfb1, Pgam1, Pgcka1, Pgk1, Phb2, Plaat3, Plpbp, Plpp2, Pnpla2, Pold4, Pon1, Ppp2r1b, Prdx2, Prps1, Psat1, Psma1, Psma5, Psma6,
Psmd12, Psmd6, Ptcd3, Rab11a, Rab29, Rab5if, Rack1, Rad23b, Ran, Ranbp1, Rarb, Rbis, Reep6, Retreg1, Retsat, RGD1561181, RGD1563521, Rheb, Rnf10, Rpl10, Rpl10a, Rpl12, Rpl23, Rpl29, Rpl32,
Rpl39, Rpl6, Rps10, Rps15, Rps17, Rps19, Rps20, Rps3a, Rps5, Rps6, Rps8, Rpsa, Rsl1d1, S100g, Sccpdh, Sdhd, Sds, Selenof, Selenop, Selenow, Serpina3n, Slc25a3, Slc27a2, Slc37a4, Slc3a2,
Slc40a1, Slc5a1, Snrpel1, Snw1, Snx5, Srm, Ssr3, Suclg1, Sult2a1, Tcp1, Timcc, Timm10, Timm23, Tmed2, Tmed7, Tmem147, Tmem176a, Tnfrsf9, Tpm4, Tsku, Uba2, Ube2b, Ube2g2, Ubl3, Ugdh,
Ugp2, UGT1A6, Uqcrc2, Uqcrh, Urod, Use1, Vdac3, Vdr, Vegfa, Vmp1, Xylb, Yars1, Ybx3, Ywhah, Zc3h15-ps3, Zfp354a

Down-regulated or lower (309):
Pgap6, Mrpl27, Cops9, Rcl1, Srd5a1, Rnase4, Pemt, Sdhb, G6pc1, Dhrs3, CES5, Gdf15, Htra1, Fcna, Psmb10, Cyp17a1, Plk2, Sert1, Acaa2, Prph, Slc10a1, Pgrmc2, Ebp, Echdc2, Prdx1,
Timm8a1, Nt5e, Ca3, Ldhal1, SULT1C1, Cd14, Adh1c, Tmem97, Foxa2, Sod1, Fads2, Acadm, Psme1, Spcs3, Cpb2, Nrep, Fads1, Plg, Slc22a18, S100a9, Pah, Vdac2, Bag3, Acaa1b, Apoa5,
F10, Manf, Gck, Popdc2, Sumo3, Plpp3, Pxmp2, HSD3B, Fbxw5, Btg2, Hmgcs1, Ier2, C9, Gclc, Tmem150a, Cdh1, Esd, Klf6, Ddc, Id3, Lypla1, Mrps5, Tln2, Creg1, Il33,
Vtn, C1qa, Abat, Hrg, Spp2, Lamp1, Nfe2l2, Isca2, Pigr, Adora3, Hsd17b6, Fcgrt, Rdh11, Apcs, Zfp36, Gstt1, Fabp1, Cxcl1, Grhpr, Gls2, Khk, Tst, Ppp1r3c, Ywhag, Zfp707l1,
Ang, Os9, Slc19a2, Upb1, C2, Col18a1, Lrp1, Me1, Nsdhl, Hsd3b7, Tmbim6, Furin, Serpina3c, Abcc6, Carhsp1, Pnp, Ldha, Mbl1, Asgr1, C1s, Tsc22d1, Depp1, Ppdpf, Pitpnb, Msmo1,
Acly, Luc7l2, Jun, H1f0, Pdia4, Cmbl, Cyp2a2, Lamtor4, Mpc1, Idi1, Usp18, Psma4, Sdc2, Mdh2, Eif4g2, Stat2, Rps11, Tubb4b, Mtarc1, Slc22a7, Gucy1b2, Tmem256, Tat, Serpind1, Fbp1,
Sigmar1, Mgat4b, Cyp2c11, Ip6k1, Ctsc, Adipor2, Fdft1, Tyrobp, Gamt, C18h18orf32, Smad5, Anpep, Psmb9, Slc22a1, Apoe, Rida, Cideb, Fasn, Amacr, Gsta3, Mrpl15, Vkorc1, Mtarc2, Junb, Cd302,
Stbd1, Mat1a, Pnrc1, LOC120101643, C13h1orf115, Rarres2, Prkd3, Kcna2, Plbd1, Bkgd, Nr1h4, Nipsnap1, Tprg1l, Lipc, Oas1k, Rnaset2, Shmt2, C1qb, G0s2, Fetub, Dnajc3, Cela1, Rdh7, Acss2, Ube2l6,
Sdf2l1, Mrps33, Gsta2, Sts, Serp1, Tram1, Mvd, Atf3, Pbld1, Igfbp3, Vps51, Slc25a30, Glod5, Stmp1, Arhgap8, Sparc, Ndufs7, Sult1e1, Etfb, Amfr, Itih3, Cyp51, Gldc, Cyp2j3, Oaf,
Cyp4f6, C4bpb, Dcxr, C3, Serpina11, Banf1, Apoa2, Alb, Pmvk, Npc2, Wfdc2, C4bpa, Atp5mc3, Hp, Serpina10, Cd74, Gadd45a, Comt, Fos, Anapc11, Echdc1, Pttg1ip, Gda, Serping1, Sult1a1,
Atp5f1a, Cyp2e1, Map2k5, Fgfr2, Cxcl12, Gbe1, Helz2, Sephs2, Baat, Sc5d, Hspa8, Cpn1, Alad, Ddhd1, Ctsh, Acat1, Pdia5, St3gal6, Fgb, Smpd1, Smim14, Osgin1, Uqcc2, RGD1565889, Nit1,
Slpi, Slc25a25, Yipf1, Asic3, Prodh2, Fabp7, Nlgn2, Ccl6, Ehhadh, Urah, Erp29, Zfp36l1, Enpp3, Abca8a, Cyp3a18, Ces1c, Pts, Itih4, Ndufb10, Alas2, Lamtor1, Aldh3a2, RGD1565157, Cyp2c22, Gnmt,
Pccb, Rab38, Hspb3, Copz1, Pabir1, Ftcd, Arhgef19, Hspa5, Txndc15
